# CD93

Organism: Homo sapiens
Source: Enrichr library LINCS L1000 CRISPR KO Consensus Sigs
Set type: genes differentially expressed after knockdown, knockout, mutation or overexpression of the named gene
Resource: https://maayanlab.cloud/sigcom-lincs/#/Download

Up-regulated or higher (247):
AATF, ABHD4, ABLIM1, ACTA2, ADGRE1, ADGRE5, AFTPH, AIM2, AKAP8, AKR1B10, ALDOA, AMDHD2, ANXA1, AQP3, ASS1, ATP6AP1, ATP6V1D, BAMBI, BCL3, BEX1, BEX3, CA2, CAMK2N1, CARHSP1, CDA,
CDKN1A, CDR2, CEACAM1, CEACAM5, CEACAM6, CHGB, CHMP1B, CLIC3, CLTB, CNN2, CNOT4, COG7, COX5A, COX6B1, CRABP1, CRCT1, CRIP1, CRK, CRYAB, CSK, CST1, CTTN, CXADR, DHRS2, DIO2,
DKK1, DMD, DNAJA3, DNAJB2, DSG3, ECM1, EDN3, EGR1, EIF2S3, EIF4EBP1, EIF5, ELANE, ERAP2, ETFB, ETHE1, FABP7, FBXO11, FLNA, FOSL1, FSTL3, GALNT6, GMDS, GNAS, GPI, GSTK1,
GSTP1, HACD1, HACD2, HEY1, HMOX1, HOXA1, HOXB7, HS2ST1, HSP90AA1, HSP90AB1, HSPB1, HSPB8, HSPD1, ID3, IER2, IFI27, IL2RG, IL32, ISG20, KCMF1, KCNJ15, KCNN4, KLF5, KLF6, KLF7,
KPNA4, KRT13, KRT14, KRT16, KRT17, KRT18, KRT23, KRT5, KRT6A, KRT7, KRT8, KYNU, L1CAM, LAMC2, LARP1, LGALS3BP, LGALSL, LMO2, LPO, LRP4, LY6D, LYPD3, MAGEA1, MAGEA12, MAGEA3,
MAGEA6, MAL, MALT1, MARF1, MBD2, MED6, MKNK2, MPO, MSX1, MT1F, MT1G, MT1H, MT1HL1, MT1X, MT2A, MUC5AC, MUC5B, MVP, MYBL2, NCALD, NEBL, NEDD9, NPIPB3, NPM1, NRCAM,
OASL, ODAM, OXA1L, OXTR, PARN, PEBP1, PI3, PIGP, PIP4K2C, PITX1, PLAC8, PLIN3, PODXL, POLD4, POLR2I, PPA1, PPID, PRAME, PRB1, PRB4, PROM1, PRR4, PRSS21, PRTN3, PSMA7,
PSMB8, PSMD9, QPRT, RAB11FIP1, RBM34, RFC2, RGS13, RHCG, RNF114, RSL1D1, S100A10, S100A11, S100A7, S100A8, S100A9, SCG2, SERPINB1, SERPINB5, SET, SEZ6L2, SFN, SH3GLB1, SLC12A2, SLC2A5, SLC67A1,
SLC6A14, SLPI, SMAD3, SNAPC1, SORBS3, SPINK5, SPRR1A, SPRR1B, SPRR2B, SPRR3, SRPRB, SRSF5, STAR, STATH, STXBP2, SULT1A1, SYT17, TAGLN2, TARBP1, TENT5A, TESC, TFF1, TMED3, TNFRSF12A, TNIP1,
TNNC1, TNNT1, TOX, TP53I3, TPM4, TRAF3IP2, TRIM16, TRIM29, TRMT2B, TUFT1, TWF2, U2AF1, UBFD1, UQCRC2, VDAC2, WDR1, WIF1, WWC1, ZDHHC24, ZMAT3, ZNF185, ZYX

Down-regulated or lower (248):
ABCC4 ACAT2 ACO1 ADA2 ADAM9 ADH1B ADIRF AEBP1 AGR2 ALB ALDH1A2 ALDH2 ALOX5 AMBP ANPEP ANXA4 APMAP APOBEC3G ARHGAP29 ASPN AZGP1 BACE1 BAD BCHE BHLHE41
C1R C2CD2 C3 C5 C6 CAV1 CCL19 CCL20 CCL4 CCNA1 CCND2 CCR2 CD300A CD38 CD9 CDC42EP3 CFB CHI3L1 CHST1 CILP CLEC10A CLEC7A CLGN CNN3 COL14A1
COL1A2 COL6A2 COLEC12 COMP COPS7A COXFA4 CP CPA3 CPB1 CPM CTSK CTSO CYP1B1 DAAM2 DCN DEGS1 DHCR24 DIPK1A DNAJB14 DOCK4 DPP4 DPT ECM2 EFNB2 ELOVL5
EML3 ENPP4 FADS1 FAM149A FAM171A1 FAM3C FAP FBLN1 FGL2 FIS1 FKBP1B FRZB FXYD6 G0S2 GABBR1 GAS6 GEM GMPR GNA11 GNG11 GPX1 GUCY1A1 GUCY1B1 HLA-DQA1 HMGB3
HMGN4 HNMT HOXB2 HOXD1 HP HPSE ICAM2 IDO1 IGFBP1 IGSF6 IL7 IL7R IPO5 ITGA4 ITGA8 JCHAIN KANK1 KANK2 KCND3 KCNS3 KCTD12 KIAA0930 LACTB2 LEF1 LGR5
LPAR1 LPAR6 LRIG1 LRRC15 LUM LYN MAD2L1 MAOA MDK MFAP4 MFHAS1 MMP1 MOK MS4A4A MXRA5 NANOG NAV3 NBL1 NDN NEFH NID2 NINJ2 NOTCH2 NRP1 NUDT11
NXN OGN OSR2 PAEP PAGE4 PAK1IP1 PCP4 PDGFRA PDGFRL PDZRN3 PEG10 PID1 PLA2G7 PLAAT4 PLPP1 POU2AF1 PPP3CB PRKAR2B PRKCB PRUNE2 PSD3 PTP4A2 PTPRD QPCT RAB40B
RAMP1 RARRES2 RBPMS RCAN2 REC8 RECK REG3A RESF1 RGL1 RIN2 RNASE1 RNASE6 RPS4Y1 RPS6KA2 RRAGA RTN1 RTN3 RUFY3 SC5D SCGB1D2 SCUBE2 SDC3 SEC23A SERINC5 SERPINF1
SFRP4 SGMS1 SLC7A8 SNAI2 SPA17 SPAG16 SPINK1 SPON1 SPON2 SQLE SSBP2 SSPN ST6GAL1 STEAP1 STK26 SUN1 TARDBP TBC1D12 TBC1D9 TFPI2 THBS1 TMEM123 TMEM14B TMEM158 TNC
TOB1 TOX3 TPSAB1 TPSB2 TRIB2 TSPYL5 TXNDC9 UFL1 VAMP1 VCAN VTCN1 WASHC4 WT1 ZBTB16 ZBTB18 ZBTB20 ZCCHC24 ZFP36L1 ZFPM2 ZMIZ1 ZNF22 ZNF423 ZSCAN18
